# Erlotinib_NCI-H2122

Organism: Homo sapiens
Source: Harmonizome dataset Tahoe Therapeutics Tahoe 100M Perturbation Atlas
Set type: drug perturbation
Association: gene-drug perturbation associations by differential expression of gene following drug perturbation
Measurement: gene expression by RNA-seq

Erlotinib perturbation in NCI-H2122 cell line (Tahoe Therapeutics)

Increased expression (100):
- RPS6 (ribosomal protein S6)
- HSP90B1 (heat shock protein 90 beta family member 1)
- VIM (vimentin)
- HSP90AB1 (heat shock protein 90 alpha family class B member 1)
- KTN1 (kinectin 1)
- ZNF292 (zinc finger protein 292)
- GARS1 (glycyl-tRNA synthetase 1)
- RPS8 (ribosomal protein S8)
- CANX (calnexin)
- PTMA (prothymosin alpha)
- CD55 (CD55 molecule (Cromer blood group))
- SUCO (SUN domain containing ossification factor)
- RTN4 (reticulon 4)
- CXCL8 (C-X-C motif chemokine ligand 8)
- RBPJ (recombination signal binding protein for immunoglobulin kappa J region)
- RPL26 (ribosomal protein L26)
- EEF2 (eukaryotic translation elongation factor 2)
- WAC (WW domain containing adaptor with coiled-coil)
- HDAC9 (histone deacetylase 9)
- TTC3 (tetratricopeptide repeat domain 3)
- EIF1 (eukaryotic translation initiation factor 1)
- RB1CC1 (RB1 inducible coiled-coil 1)
- ENO1 (enolase 1)
- RPLP0 (ribosomal protein lateral stalk subunit P0)
- LDHA (lactate dehydrogenase A)
- PTBP3 (polypyrimidine tract binding protein 3)
- DTNA (dystrobrevin alpha)
- PRRC2C (proline rich coiled-coil 2C)
- PABPC1 (poly(A) binding protein cytoplasmic 1)
- UBR5 (ubiquitin protein ligase E3 component n-recognin 5)
- RNF145 (ring finger protein 145)
- AKT3 (AKT serine/threonine kinase 3)
- DSTN (destrin, actin depolymerizing factor)
- TPM4 (tropomyosin 4)
- PSME4 (proteasome activator subunit 4)
- FOXJ3 (forkhead box J3)
- SPAG9 (sperm associated antigen 9)
- BZW1 (basic leucine zipper and W2 domains 1)
- TFG (trafficking from ER to golgi regulator)
- UBA6 (ubiquitin like modifier activating enzyme 6)
- FAM13A (family with sequence similarity 13 member A)
- NAMPT (nicotinamide phosphoribosyltransferase)
- PSMA6 (proteasome 20S subunit alpha 6)
- PPP1R12A (protein phosphatase 1 regulatory subunit 12A)
- HSPD1 (heat shock protein family D (Hsp60) member 1)
- RHOBTB3 (Rho related BTB domain containing 3)
- STC1 (stanniocalcin 1)
- NDRG1 (N-myc downstream regulated 1)
- EHBP1 (EH domain binding protein 1)
- RPL35 (ribosomal protein L35)
- PPFIBP1 (PPFIB scaffold protein 1)
- P4HA1 (prolyl 4-hydroxylase subunit alpha 1)
- HNRNPK (heterogeneous nuclear ribonucleoprotein K)
- RBM39 (RNA binding motif protein 39)
- RYBP (RING1 and YY1 binding protein)
- ATP13A3 (ATPase 13A3)
- ERC2 (ELKS/RAB6-interacting/CAST family member 2)
- CSDE1 (cold shock domain containing E1)
- ENAH (ENAH actin regulator)
- PHIP (PHIP subunit of CUL4-Ring ligase complex)
- GPHN (gephyrin)
- RUNX1 (RUNX family transcription factor 1)
- ERRFI1 (ERBB receptor feedback inhibitor 1)
- ERO1A (endoplasmic reticulum oxidoreductase 1 alpha)
- H3-3B (H3.3 histone B)
- ASPH (aspartate beta-hydroxylase)
- LAMB1 (laminin subunit beta 1)
- MEMO1 (mediator of cell motility 1)
- SERPINE1 (serpin family E member 1)
- PPP2R5E (protein phosphatase 2 regulatory subunit B'epsilon)
- CAVIN1 (caveolae associated protein 1)
- GNPDA1 (glucosamine-6-phosphate deaminase 1)
- MDM2 (MDM2 proto-oncogene)
- EPB41L2 (erythrocyte membrane protein band 4.1 like 2)
- CDC73 (cell division cycle 73)
- NFAT5 (nuclear factor of activated T cells 5)
- GOLT1B (golgi transport 1B)
- HNRNPU (heterogeneous nuclear ribonucleoprotein U)
- PAN3 (poly(A) specific ribonuclease subunit PAN3)
- RPS27 (ribosomal protein S27)
- YWHAE (tyrosine 3-monooxygenase/tryptophan 5-monooxygenase activation protein epsilon)
- MAGI2 (membrane associated guanylate kinase, WW and PDZ domain containing 2)
- BHLHE40 (basic helix-loop-helix family member e40)
- SEMA3A (semaphorin 3A)
- MARCHF7 (membrane associated ring-CH-type finger 7)
- DST (dystonin)
- PNISR (PNN interacting serine and arginine rich protein)
- MXI1 (MAX interactor 1, dimerization protein)
- DYRK1A (dual specificity tyrosine phosphorylation regulated kinase 1A)
- FAM133B (family with sequence similarity 133 member B)
- MMAB (metabolism of cobalamin associated B)
- TPR (translocated promoter region, nuclear basket protein)
- RLF (RLF zinc finger)
- USP3 (ubiquitin specific peptidase 3)
- CNOT4 (CCR4-NOT transcription complex subunit 4)
- PRKCI (protein kinase C iota)
- HNRNPA1 (heterogeneous nuclear ribonucleoprotein A1)
- RPL35A (ribosomal protein L35a)
- SLMAP (sarcolemma associated protein)
- TOP1 (DNA topoisomerase I)

Decreased expression (100):
IGF2, MT2A, FBF1, SERPINA1, FTL, MACF1, AKAP12, ANXA2, RNF213, PDE10A, KANSL1, GPC6, SVIL, NALF1, SIPA1L3, ITGA2, SMYD3, MYO1E, SASH1, ERBIN, KYNU, RAB10, KMT2C, PATJ, BRIP1,
LMO7, ARHGAP26, SMAD3, PTPRM, EFNA5, SEMA5A, TAOK3, NPC1, TAS2R14, KIF13A, SUPT3H, PAPPA, PARP14, SLC39A11, STK4, NRG1, PDIA3, SMCHD1, CPE, BBX, PHLDB2, RICTOR, AKAP13, RPS16, MAP3K13,
ZBTB20, ANKRD17, MMP12, SOD2, RBM15, GSK3B, CALM1, PRKCA, RERE, MAP7, NCOA3, LPP, C3, KIAA1217, ZC3HAV1, CDK17, TPD52, N4BP2L2, SEPTIN11, ALCAM, STK24, RPL38, ZNF609, SPTBN1, HNRNPH1,
RBMS1, LOXL2, IGF2BP2, ECE1, UGCG, BPTF, MBD5, RNF19A, UBR4, JMJD1C, PDXDC1, LRCH3, EGFR, CTNNB1, SDC4, UBE2E2, BIRC6, INTS6, DSPP, ATOSA, YWHAB, FBXO11, FOXO3, SLC25A37, KHDC4
